Organism: Homo sapiens
Source: Harmonizome dataset Tahoe Therapeutics Tahoe 100M Perturbation Atlas
Set type: drug perturbation
Association: gene-drug perturbation associations by differential expression of gene following drug perturbation
Measurement: gene expression by RNA-seq

Increased expression (100):
PDE4D, RPS4X, GBE1, PCM1, PRELID2, AKAP9, SCD, FNIP1, EIF3A, SMYD3, VEGFA, TSHZ2, KMT2C, NFIB, ARID1B, ZFAND3, ZNF608, ZNF292, PIK3R1, PRRC2C, FER, PHF21A, PCBP2, MXI1, CDK19,
GPHN, SEMA6A, IMMP2L, SFTPA2, KIAA1328, VPS13B, TBC1D5, PRKN, FBXL7, PRKG1, DMXL1, PHIP, PHC3, MNAT1, THSD4, TNKS2, ARID1A, EP300, GSE1, RSRC1, HOXA3, CNOT4, PDE4B, NAMPT, PHF3,
ZEB1, ZNF516, KAZN, TNRC6B, SEC24B, BOC, SLK, PDGFC, UBTD2, UST, TOP2B, CAMTA1, UBR2, RBFOX2, SPAG9, SCAF8, HUWE1, ANKS1B, ARRDC3, DBN1, ARHGAP21, HIVEP2, LUC7L2, SLC2A13, MAP2K4,
RPS2, NCOR1, FNDC3B, GYS1, SCAF11, ADAM10, SMAP1, RNF150, ANKRD12, EXT1, UBAP2L, EXOC6B, HERC1, GPBP1, YWHAG, UACA, TAB2, THOC2, MORF4L2, EXOC4, HOXC6, ARB2A, KDM6A, KDM7A, NOTCH2

Decreased expression (100):
VIM, PTMA, PEG10, HSP90B1, HSP90AA1, MEST, RPL35A, HSPA5, ACTG1, TMSB10, RPS25, MGP, GAPDH, ERO1A, RPLP0, PDIA3, KPNB1, P4HB, TPM4, DEK, LOC112694756, RPS6, COL1A2, RPL34, NDRG1,
FTL, RPLP1, FOXC1, RAB7A, DLG1, RPLP2, MAP1B, RPS24, RPS8, SF3B2, APBB2, RPL37, MTHFD1L, PGK1, HMGA1, RANBP17, MARCHF6, RPS13, ANXA2, RPS20, TPT1, SEPTIN11, POTEF, RPL19, PABPC1,
RPL7A, RSU1, VDAC1, KDM5B, CANX, PTK2, SERBP1, DDX1, RPL31, B3GALT1, DSTN, RAN, RPS16, LARS1, SLC38A2, TMSB4X, CADM2, SLC38A1, EIF1, HMGB1, IARS1, IER3, PFN1, TPK1, BNIP3,
RPS21, NAP1L1, TBCA, SOX4, ENO1, SRRM2, RPS27A, GNAS, HSPD1, GPRC5A, VCL, PKM, TTC3, MTDH, BSG, COTL1, MT2A, VOPP1, CLMP, EIF5B, RSL1D1, SEC31A, RPL15, HSPB1, PCNX4

Set: (R)-Verapamil (hydrochloride)_AN3 CA
(R)-Verapamil (hydrochloride) perturbation in AN3 CA cell line (Tahoe Therapeutics)
